Organism: Homo sapiens
Source: Harmonizome dataset LINCS L1000 CMAP CRISPR Knockout Consensus Signatures
Set type: gene perturbation
Association: gene-gene associations by differential expression of gene A following perturbation of gene B
Measurement: gene expression by L1000 assay

Increased expression (249):
DEGS1, TMSB15A, SLIT2, ZBTB18, KIF20A, CCNF, TSPAN4, LY6E, SKIC2, FBLN1, FASN, AKR7A2, SKP2, PLCB3, STAT3, RAPSN, KIF18B, SLC37A4, CDC25B, PTP4A3, TBCD, FADS1, RXRA, PRDX2, INSIG1,
THAP12, CASP2, NSD2, TRMT5, FAM13A, MEIS2, PPP3CA, SIDT2, FOXM1, NCAPD3, PCP4, EML3, DPYD, PRPF4, GUSB, CCNB2, KANK2, HOXC6, GNA11, NUMA1, ELOVL6, RERE, PCOLCE, PTP4A2, CIT,
COL6A2, BRD3, P4HTM, ANP32E, ASPN, HELLS, PRKDC, SEMA3C, TUBGCP3, CROCCP2, PFKL, TNS3, SREBF1, NXN, GNAS, HOXC10, DACH1, LUM, PSRC1, AEBP1, CCDC92, TARDBP, GTSE1, HMGB3, USP48,
ELN, SIRT3, TACC3, C2CD5, DCLK1, MDC1, ISYNA1, CXCL14, TBL1X, RACGAP1, ZMIZ1, CENPF, TMX4, FIS1, DDAH1, NUSAP1, PDGFRA, RIN2, MCM6, FEN1, SCD, HADHA, PRKAR2B, MSANTD2, AGAP1,
STT3A, DNAJA3, NPC1, LRRC15, PDE4A, NBL1, HNRNPD, POLR2L, TMEM164, CCP110, DMXL2, LGR4, TGFB1I1, MELK, CRISPLD2, PGGHG, PLA1A, PTGIS, DCXR, NMU, AGPAT2, ESPL1, CHKB, BAHCC1, TCFL5,
KAZN, CDC20, CERK, FKBP9, ANKRD10, HNRNPL, CBX3, LTBP2, LIG1, PDGFRL, SLC26A2, SDHAP1, FARP1, ATMIN, GPX4, MAZ, RPS6KA5, ACSL3, CPB1, MAGED1, LIMCH1, TXLNA, RRS1, RTN2, NACC2,
PER3, PDE10A, PDGFC, DUSP7, SMARCA4, TENT4A, MLPH, KDM1A, PRKCB, DHFR, DAPK1, SDHA, KCNS3, SEPTIN2, MCM7, SCUBE2, DVL1, COL16A1, ZNF217, KIF1B, PRRC2A, OTUD3, PLXND1, JAG2, TPSAB1,
POLE, RNF144A, IPO9, USP22, WWC3, SEC16A, SLC35E2B, CCNB1, LUC7L3, KIF4A, PXMP2, HDAC4, MXRA7, FANCI, CDC45, LBR, TK1, NBEA, LRFN4, TRAPPC4, LSS, NIPSNAP2, GATA2, ZZEF1, TROAP,
HNRNPR, ACACA, TMC5, ZCCHC24, NAA40, JCHAIN, PAXIP1, SCRIB, NADK, FAM120A, LMNB2, ZNF532, KLK3, INTS3, HMGB1, NFIB, AKAP8, MLEC, AGRN, AP2A2, JADE2, COL6A1, TNS1, FSTL1, HMGN2,
INTS1, SGSM2, TRRAP, TNK2, ADARB1, TBC1D16, PBX3, SRRM1, TRIP13, NID1, TMEM63A, NBPF10, PIMREG, SPEN, MYH11, MAML1, CISH, FANCL, CEP170, RAB40B, BGN, MN1, SNRNP40, TOP2A

Decreased expression (250):
CSTA, IFI27, S100P, ATF3, CRYAB, CXCL8, AKR1B10, RGCC, KYNU, HOPX, SERPINB5, ABLIM1, CD59, S100A8, SERPINB2, CDKN1A, ISG20, ANXA1, NEBL, CXCL5, TM4SF1, MAP7, CLTB, DHRS2, S100A9,
H2AC6, STK17A, GABRP, KRT13, HBB, FABP7, MAL, BBOX1, CHAC1, TPM4, LTF, TPD52L1, CLCA4, CST1, TFF1, CEACAM6, SRPX2, ELL2, DSG3, SGK1, S100A14, SLC1A1, ATP6V1D, TNFAIP3, F2RL1,
RCAN1, CA2, GLIPR1, SELENOP, SEL1L3, TUBB2A, PSAP, SCEL, BAX, PEG3, SPRR3, YPEL5, FABP5, PTHLH, PTP4A1, RHCG, MAP1LC3B, TGFBR2, GUCY2C, HSPA2, PMAIP1, SIK1, PPP1R15A, SLPI, DHRS9,
KRT6A, NEU1, HBD, TP53I3, MVP, ALDH3A1, DAXX, TSPAN1, SLC2A5, KRT5, KLF4, PRKCQ, KRT81, SLC6A14, KLF6, IRF6, RMND1, CLDN7, DNAJB9, AQP3, CXCL1, HMOX1, SERPINA5, ECM1, ADM,
KRT15, PEA15, VAMP8, ALCAM, GPRC5A, SLC7A11, MCL1, MMP10, CLU, BEX4, LASP1, RGS13, ALOX5AP, CCN2, SAT1, HSPD1, MALL, HSPH1, LYZ, KRT6B, PERP, CALCRL, GYPC, LCN2, SERPINB1,
CEMIP, FCGBP, GJA1, HSP90AA1, S100A10, BCL2A1, AK4, SLC38A1, TCN1, SMPDL3A, SWAP70, IFNGR1, ABCG2, DNAJC12, DLST, EMP1, KPNA4, POLDIP2, EDN3, ADAM28, MS4A1, AKR1C3, CD55, NRCAM, STX7,
DAAM1, GADD45A, BLVRB, RIOK3, FOSL2, CXCL6, ZFP36, HSPB8, ITGA6, DRC9, KHDRBS3, CRK, RNASET2, COG7, F3, TSPAN8, CPE, RANBP9, LY96, LGALS4, C3, RFTN1, TACSTD2, EAF2, ABHD4,
FOLR1, CTSD, GNA13, RIPK2, CALB1, CA12, H2BC5, ZMAT3, DNAJB1, STOM, HSPA1A, RELB, TFPI, NMD3, BAALC, LY6D, SH3BGR, MT1HL1, BMP7, SP100, KRT19, MAFF, SLN, IER3, H1-2,
MED6, CORO1A, PDZK1IP1, CLDN8, ETHE1, SLC2A1, ANXA2P2, B4GALT4, CNOT4, EIF5, ITGB6, RAD23B, FHL2, KLK10, CDH13, PITX1, ACOT13, FUT3, VSNL1, SERPINE2, DIO1, CREM, SNCA, SLC4A1, ZYX,
TANK, ATP6V0E1, S100A7, DEFB1, LMO2, CTSS, ABCB1, PLIN3, ATP8B4, ANKRD13C-DT, CITED2, PHLDA1, ATG5, ALDH1A1, TNNC1, SPINK2, SERPINA1, HLA-B, IL15, KIF5C, BEX1, HSBP1, TRIM16, MAGEH1, SLC15A2

Gene list: RBFOX3
Link: https://ncbi.nlm.nih.gov/gene/146713
